Organism: Homo sapiens
Source: DSigDB
Evidence: expression signature from Connectivity Map microarrays

Up in HL60 cells (6):
MT1G EGR3 ABCA1 MT1X MT1F THBS1

Up in MCF7 cells (3):
- SLC7A11 (solute carrier family 7 member 11)
- EGR3 (early growth response 3)
- MYBL1 (MYB proto-oncogene like 1)

Down in PC3 cells (1):
APP

Compound: noretynodrel
